Organism: Homo sapiens
Source: Enrichr library LINCS L1000 Chem Pert
Set type: genes differentially expressed after treatment with a drug or compound
Resource: https://clue.io/

Up-regulated or higher (79):
SELENOP TXNIP AOC1 PDE1A TMEM176B SQSTM1 TNFSF10 LINC00342 RAP1GAP TSC22D3 NTRK2 SPATA20 MECOM IGBP1 GABARAP SOX4 C1RL DDX17 KLF5 RAB40B H2BC5 FOXO4 NEAT1 VAT1 HLA-E
GRN NUPR1 SLC26A2 GSTM3 NPC2 SORBS3 PAX8 GDF15 SLC7A11 BCAS1 PDZK1IP1 MVP GPNMB H1-2 CASP7 WDR45 ANKRD10 CPT1A DLK1 TSPAN8 MT1E STXBP1 HOXA5 ANXA4 WFDC2
ERBB2 CAPG TM9SF3 CTSA ORAI3 RABAC1 SST ITM2A MAPT APOD GOLGA8B DYNLRB1 RETREG2 BHLHE41 PTCH1 CST3 ZMYND8 ABCC3 PROM1 L1CAM GPX1 MAGED2 QPRT IFI27 PLAGL1
CCNG2 H2AC6 ERBB3 PINK1

Down-regulated or lower (69):
RANBP1, JMJD6, RRM1, BTG3, CCNA2, ODC1, MCM3, KIF20A, ADGRL2, DTL, TYMS, MCM2, SORT1, RFC3, BIRC5, HBEGF, UCHL3, CAV1, S100A8, MCM10, MCM6, GINS1, CHEK1, UBE2C, CDC45,
CDK1, FABP5, AUTS2, CENPU, ADM, PXMP2, YME1L1, GRWD1, PNO1, PLN, MELK, C7, POLE2, RGS4, FEN1, ME2, CDC6, MCM4, GPR37, CTPS1, S100A9, DHCR7, TNC, PDLIM1, USP10,
SCGB1D2, TFRC, MCM5, DHX9, PLK1, CEMIP, ELOVL5, IGFBP2, IPO5, NME1, DDX10, DNAJC9, SCGB2A2, TMEM158, GINS2, RFC2, CDC42, MYBL2, CCND2

Gene set: LJP008 HT29 24H-GSK-1059615-10
